# Tyrphostin

Organism: Homo sapiens
Source: Enrichr library LINCS L1000 Chem Pert Consensus Sigs
Set type: genes differentially expressed after treatment with a drug or compound
Resource: https://maayanlab.cloud/sigcom-lincs/#/Download

Up-regulated or higher (248):
ABCG1, ADARB1, ADCY3, ADCY7, AIM2, AKR7A2, ALDH18A1, ALDH5A1, ANOS1, AP2M1, AQP4, ARHGEF12, ATP6V0E2, ATP8A1, ATP9A, BCAT1, BEX3, BLM, BST2, C1QA, C1QB, C3AR1, C5AR1, CADM1, CALR,
CBS, CBX1, CCL18, CCL4, CCND1, CD9, CD96, CD99, CDC6, CDK6, CHEK1, CHN1, CLEC2B, CLEC7A, CLNS1A, COG7, COL1A2, COL4A5, COL4A6, COL5A2, COL6A1, COMT, CPM, CRTC3, CSRP1,
CST7, CTSC, CTSZ, CXADR, CXCL2, DAAM2, DAD1, DDX3Y, DNAJA1, DNPH1, DOCK10, DRC9, EGFL6, EIF1AY, EIF4G1, F13A1, F3, FBN1, FCN3, FMO2, GABRP, GIMAP5, GOLIM4, GPC3, GPI,
GPM6B, GPR171, GPR65, GPRC5B, GPX7, GSTP1, GZMB, HACD2, HCLS1, HEY1, HOPX, HOXB7, HOXC10, HPSE, HSPA8, ID1, ID3, IDE, IFI44L, IFITM1, IFITM2, IFITM3, IL2RB, IL7R, INPP4B,
ITK, KDM5D, KIFAP3, KPNB1, KRT14, KRT16, KRT17, KRT5, LAGE3, LAMP3, LAMP5, LAMTOR2, LAP3, LAPTM4B, LIMS1, LMO4, LOX, LPAR1, LPL, LRRC17, MAGEA1, MAGEA12, MAGEA3, MAGEA6, MAP3K6,
MARCO, MECOM, MEIS1, MICAL2, MRPL17, MRPS7, MT1E, MT1X, MYBL2, NAV3, NCKIPSD, NDUFS6, NES, NETO2, NPR3, NR2F1, NRN1, NT5DC2, NTRK2, NUP85, NXT2, OAS2, OLR1, OXA1L, P2RX4,
PAICS, PBK, PCOLCE, PCSK6, PDE3B, PDXK, PDZD2, PFKL, PGGHG, PHACTR4, PIR, PKM, PLS3, PMP22, POLR3E, PPP2R1B, PRAME, PRDX1, PRDX4, PRDX6, PRF1, PRKD3, PRPS2, PSMD5, PTCH1,
PTPRZ1, PWP2, RBM34, RELB, RGS13, RHOBTB3, RIOX2, RPL39L, RPS4Y1, RSL1D1, RUNX3, S100A2, S100A7, S100A9, SAP30, SCGB1A1, SEMA3C, SERPINH1, SFTPA2, SFTPB, SFTPC, SFTPD, SGCB, SIGMAR1, SIRPG,
SIRT3, SKP2, SLC16A1, SLC19A1, SLC1A3, SLC25A1, SLC25A15, SLC27A2, SLC2A3, SLC2A4RG, SLC39A8, SLC7A11, SLCO2B1, SLPI, SMCO4, SMYD2, SNRPA1, SNX11, SORD, SORL1, SPOCK2, SSX1, STXBP6, SYNGR2, SYNM,
TBC1D2B, TFRC, TGFBR3, TLR4, TMEM14A, TMEM204, TMEM45A, TOMM20, TRAF1, TREM1, TRIM14, TRIP13, TSR1, TTC3, TUBB4B, TWIST1, TYRP1, UBE2G2, USP16, VSNL1, VTCN1, ZBTB16, ZNF652

Down-regulated or lower (246):
THBS4, POLG2, PGF, ALDH1A2, TFPI, GRB14, TST, PLK2, TPPP3, CHRDL1, CYP2E1, PTGIS, TCF7L2, TBC1D9, CTBP2, SPINT2, SMTN, RUBCNL, NPY1R, TOX3, CYP3A5, ARMCX1, CSNK1E, ARHGEF28, NCAM1,
COX7A1, ATP6V1D, FGF13, GPX3, YPEL5, NPTX2, BHMT2, TCEAL2, GOT1, SLC2A10, NT5E, ACSS3, PDZRN3, DUSP6, IER5, CNIH1, PYCARD, PDZK1IP1, AMOTL2, PEG3, BTG1, PCNA, ELF3, GPRASP1, CAP2,
CRISP3, ALOX5, PDLIM3, AKAP12, TSPAN12, CD300A, PAGE4, PRUNE2, GREB1, PDLIM5, RAMP1, AP1M2, TRAPPC3, RRAGD, AHNAK2, LYPLA1, BASP1, TFPI2, S100P, CYP1B1, TGM2, FMOD, DPP4, SCGB1D2, SLC25A14,
GNAS, SPINK1, E2F2, ENPEP, GREM1, RAB11FIP2, SST, MCUB, ORC4, ISL1, ARG2, HSD17B6, CCNG2, CEACAM5, HSPG2, DCHS1, TFF1, IGFBP2, EIF1, RAP2A, CNN1, FXYD2, RAB32, TESC, DUSP5,
GALNT3, PLAG1, AKR1C3, MFAP5, PFDN4, SORBS1, NPAS2, PTBP2, ZBTB18, KCNMB1, RAP1GAP, PPP2R5E, SCAND1, PTGES, OSBPL10, PLA2G2A, DOK5, ACAT2, THBS1, CFB, F5, TMX4, ABAT, PDZK1, CXCL1,
ZBTB20, ZFPM2, AOX1, ESR1, STK26, GCNT3, LGR5, CLK4, MLPH, TPD52L1, PTEN, PNMA2, SLC38A1, NDN, PGAM1, PLAAT4, TIPARP, PSCA, ACTC1, SLC4A4, SCUBE2, ADAMTS5, CRABP2, LPAR2, TM4SF4,
SETBP1, ARMCX2, REG1A, BEX4, PCP4, CD200, SHISAL1, HHEX, TIMM9, PTPRE, FHL1, AZGP1, LST1, SERPINB2, REG1B, CA2, PPP1R3C, MARCKS, LPP, RBBP8, RUFY3, EMX2, RIPK4, ZNF91, PTPRD,
TBL1X, IGFBP5, DACH1, SCN3A, UCP2, STEAP1, CHST2, COL14A1, NDUFB8, UBE2D3, TMEM47, CXCL12, GULP1, PDLIM4, LPAR6, ACTN1, UGT2B28, SMC1A, EPHA4, RAP1GAP2, HTRA1, PLPP3, MRPS15, SCGB2A1, EFNB3,
RND3, GATA6, SCG5, COMP, LYN, LCN2, CDC42EP3, NR2F2, NRP1, LGALS4, CHIC2, MSMO1, GPX2, KRT23, AKR1C2, ANPEP, AKR1B10, KLK11, GDF15, DES, RRAGC, PDGFA, PLN, F2RL1, SPON2,
RTN2, EIF5A, CA12, SPRED2, ZFAND1, NRCAM, JCAD, CCND2, ASRGL1, ARHGAP29, VCAM1, MAST4, ADGRG6, KHDRBS3, EPHA2, TAC1, PPP2R3A, BAZ2B, PLAT, SATB2, DNALI1
